Organism: Homo sapiens
Source: Harmonizome dataset LINCS L1000 CMAP Signatures of Differentially Expressed Genes for Small Molecules
Set type: small molecule perturbation
Association: gene-small molecule associations by differential expression of gene following small molecule perturbation
Measurement: gene expression by L1000 assay

Increased expression (23):
TUSC3, TBX2, AGAP1, FILIP1L, TBX3, EPHA3, OBSL1, DLC1, HSPA1A, HSPA8, 1060P11.3, THAP11, ADGRF5, HSPB1, NPEPL1, COL9A2, HSPH1, TAGLN, CADM1, MYL9, MYH10, TFRC, HSPD1

Decreased expression (42):
AKR1C3, ARL4C, AUTS2, CBR3, CD9, CEACAM6, CFD, CLC, ETV1, FAM3C, FOXG1, FXYD3, GALNT6, GATM, GGH, GSTA1, HBB, HMGN5, IFITM1, IGFBP2, IMPA2, KHDRBS3, KLF4, KRT15, LTF,
MALL, MMP1, NREP, NTRK2, OLFM4, PHLDA1, PTPRZ1, S100P, SCGB2A2, SCNN1A, SELENOP, SERPINE2, SOX9, SPOCK1, SRPX, TKTL1, ZBTB18

Gene list: BRD-A19500257_geldanamycin_MDAMB231_24_h_0.04_um
